Medroxyprogesterone acetate_NCI-H596
Homo sapiens, Harmonizome dataset Tahoe Therapeutics Tahoe 100M Perturbation Atlas

Medroxyprogesterone acetate perturbation in NCI-H596 cell line (Tahoe Therapeutics)

Set type: drug perturbation
Association: gene-drug perturbation associations by differential expression of gene following drug perturbation
Measurement: gene expression by RNA-seq

Increased expression (100):
FN1, GAPDH, AKAP12, ENO1, EGFR, IGF1R, EHBP1, GPC6, MT2A, S100A6, HMGA2, FTH1, SVIL, LPP, NAMPT, FMN1, SMYD3, TENT2, PPFIBP1, ERRFI1, KRT8, PTPN12, SERPINE1, LDHA, LOC112694756,
DCBLD2, EIF4G2, FTL, PTK2, ITGA3, ANXA2, AHNAK, RACK1, GOLGA4, ITGA2, MED13L, YWHAZ, TBC1D8, AOPEP, IMMP2L, NPAS2, BIRC6, LOX, RUNX1, ZNF292, SMURF2, GPRC5A, OSMR, PKM, RERE,
HLA-B, PITPNC1, RPL26, EEF2, TM4SF1, ACTG1, UBE2H, RAD51B, KIF5B, ERBIN, DST, NPEPPS, ROBO2, RPS16, GBE1, UBR5, SLC38A2, PCBP3, PACSIN2, LAMB3, UBE2E2, B2M, NDRG1, BPTF, USP34,
PCCA, EFNA5, SEMA3A, SLC38A1, ZNF207, P4HA1, ACSL3, EPS8, TPT1, FNDC3B, NUFIP2, KRT18, TRIO, RPLP0, IFIT2, TMSB10, FMNL2, SPTBN1, SMAD3, CUX1, MACF1, PGK1, MAML2, CANX, MYO1E

Decreased expression (100):
- PTMA (prothymosin alpha)
- VIM (vimentin)
- HSPA5 (heat shock protein family A (Hsp70) member 5)
- NKD1 (NKD inhibitor of Wnt signaling pathway 1)
- PDE4D (phosphodiesterase 4D)
- HSP90AB1 (heat shock protein 90 alpha family class B member 1)
- HNRNPA2B1 (heterogeneous nuclear ribonucleoprotein A2/B1)
- RPS6 (ribosomal protein S6)
- AKAP13 (A-kinase anchoring protein 13)
- LAMA4 (laminin subunit alpha 4)
- ASH1L (ASH1 like histone lysine methyltransferase)
- RORA (RAR related orphan receptor A)
- PSD3 (pleckstrin and Sec7 domain containing 3)
- CDH13 (cadherin 13)
- TXNRD1 (thioredoxin reductase 1)
- CXCL8 (C-X-C motif chemokine ligand 8)
- RSF1 (remodeling and spacing factor 1)
- FAM13A (family with sequence similarity 13 member A)
- FNDC3A (fibronectin type III domain containing 3A)
- GARS1 (glycyl-tRNA synthetase 1)
- CD55 (CD55 molecule (Cromer blood group))
- PDLIM5 (PDZ and LIM domain 5)
- VMP1 (vacuole membrane protein 1)
- ITGB1 (integrin subunit beta 1)
- SPAG9 (sperm associated antigen 9)
- STAG2 (STAG2 cohesin complex component)
- GFPT1 (glutamine--fructose-6-phosphate transaminase 1)
- SEC31A (SEC31 homolog A, COPII component)
- RPL15 (ribosomal protein L15)
- SMC5 (structural maintenance of chromosomes 5)
- RPS19 (ribosomal protein S19)
- HSP90B1 (heat shock protein 90 beta family member 1)
- SGIP1 (SH3GL interacting endocytic adaptor 1)
- ARIH1 (ariadne RBR E3 ubiquitin protein ligase 1)
- PDE10A (phosphodiesterase 10A)
- NFAT5 (nuclear factor of activated T cells 5)
- GOLGB1 (golgin B1)
- EXT1 (exostosin glycosyltransferase 1)
- PIBF1 (progesterone immunomodulatory binding factor 1)
- FBXW7 (F-box and WD repeat domain containing 7)
- GMDS (GDP-mannose 4,6-dehydratase)
- NHSL1 (NHS like 1)
- RPL23 (ribosomal protein L23)
- MMAB (metabolism of cobalamin associated B)
- ZMYND8 (zinc finger MYND-type containing 8)
- ERO1A (endoplasmic reticulum oxidoreductase 1 alpha)
- JARID2 (jumonji and AT-rich interaction domain containing 2)
- FNIP1 (folliculin interacting protein 1)
- RPS11 (ribosomal protein S11)
- PRELID2 (PRELI domain containing 2)
- CTNNA1 (catenin alpha 1)
- SND1 (staphylococcal nuclease and tudor domain containing 1)
- NALF1 (NALCN channel auxiliary factor 1)
- RPL11 (ribosomal protein L11)
- MBD5 (methyl-CpG binding domain protein 5)
- RBPJ (recombination signal binding protein for immunoglobulin kappa J region)
- RPLP1 (ribosomal protein lateral stalk subunit P1)
- ATXN1 (ataxin 1)
- PTPRN2 (protein tyrosine phosphatase receptor type N2)
- EIF1 (eukaryotic translation initiation factor 1)
- RPS13 (ribosomal protein S13)
- JMJD1C (jumonji domain containing 1C)
- RPL12 (ribosomal protein L12)
- SBF2 (SET binding factor 2)
- RPL34 (ribosomal protein L34)
- PUM2 (pumilio RNA binding family member 2)
- ADARB2 (adenosine deaminase RNA specific B2 (inactive))
- OGA (O-GlcNAcase)
- CMIP (c-Maf inducing protein)
- NAV2 (neuron navigator 2)
- TIMP3 (TIMP metallopeptidase inhibitor 3)
- POTEF (POTE ankyrin domain family member F)
- LMAN1 (lectin, mannose binding 1)
- MYCBP2 (MYC binding protein 2)
- APLP2 (amyloid beta precursor like protein 2)
- P3H2 (prolyl 3-hydroxylase 2)
- NIPBL (NIPBL cohesin loading factor)
- PTPRM (protein tyrosine phosphatase receptor type M)
- ZFAND3 (zinc finger AN1-type containing 3)
- RBM39 (RNA binding motif protein 39)
- HUWE1 (HECT, UBA and WWE domain containing E3 ubiquitin protein ligase 1)
- DGKD (diacylglycerol kinase delta)
- POLR2A (RNA polymerase II subunit A)
- ERC2 (ELKS/RAB6-interacting/CAST family member 2)
- CALU (calumenin)
- AFF4 (ALF transcription elongation factor 4)
- P4HB (prolyl 4-hydroxylase subunit beta)
- KMT2C (lysine methyltransferase 2C)
- SLTM (SAFB like transcription modulator)
- ZSWIM6 (zinc finger SWIM-type containing 6)
- RPL35A (ribosomal protein L35a)
- GRAMD1B (GRAM domain containing 1B)
- GRB10 (growth factor receptor bound protein 10)
- MED13 (mediator complex subunit 13)
- ASPH (aspartate beta-hydroxylase)
- ADAMTS6 (ADAM metallopeptidase with thrombospondin type 1 motif 6)
- PRKCA (protein kinase C alpha)
- KDM6A (lysine demethylase 6A)
- GCC2 (GRIP and coiled-coil domain containing 2)
- LRP1B (LDL receptor related protein 1B)
